# CPC001 VCAP 6H-gw 583340 dihydrochloride-10.0

Organism: Homo sapiens
Source: Enrichr library LINCS L1000 Chem Pert
Set type: genes differentially expressed after treatment with a drug or compound
Resource: https://clue.io/

Up-regulated or higher (5):
- ATXN7L1 (ataxin 7 like 1)
- DENR (density regulated re-initiation and release factor)
- FN1 (fibronectin 1)
- HEMK1 (HemK methyltransferase 1, mitochondrial release factors N(5)-glutamine)
- SLC25A46 (solute carrier family 25 member 46)

Down-regulated or lower (5):
- FERMT2 (FERM domain containing kindlin 2)
- IMPDH1 (inosine monophosphate dehydrogenase 1)
- NR3C2 (nuclear receptor subfamily 3 group C member 2)
- COL4A3 (collagen type IV alpha 3 chain)
- ITIH4 (inter-alpha-trypsin inhibitor heavy chain 4)
